Organism: Homo sapiens
Source: Enrichr library LINCS L1000 Chem Pert
Set type: genes differentially expressed after treatment with a drug or compound
Resource: https://clue.io/

Up-regulated or higher (13):
- ADCY9 (adenylate cyclase 9)
- ADH5 (alcohol dehydrogenase 5 (class III), chi polypeptide)
- APOC4 (apolipoprotein C4)
- BNIP3 (BCL2 interacting protein 3)
- CDC14B (cell division cycle 14B)
- GRB10 (growth factor receptor bound protein 10)
- HMOX1 (heme oxygenase 1)
- NOTCH1 (notch receptor 1)
- NR0B1 (nuclear receptor subfamily 0 group B member 1)
- NR0B2 (nuclear receptor subfamily 0 group B member 2)
- PSMG1 (proteasome assembly chaperone 1)
- PWP1 (PWP1 homolog, endonuclein)
- SLC27A3 (solute carrier family 27 member 3)

Down-regulated or lower (13):
- CHD8 (chromodomain helicase DNA binding protein 8)
- CSNK1G1 (casein kinase 1 gamma 1)
- ACTL8 (actin like 8)
- EED (embryonic ectoderm development)
- P2RY2 (purinergic receptor P2Y2)
- WASF3 (WASP family member 3)
- AVEN (apoptosis and caspase activation inhibitor)
- JPT2 (Jupiter microtubule associated homolog 2)
- KCNA2 (potassium voltage-gated channel subfamily A member 2)
- DNAJC6 (DnaJ heat shock protein family (Hsp40) member C6)
- RBCK1 (RANBP2-type and C3HC4-type zinc finger containing 1)
- CASP6 (caspase 6)
- PTGDR (prostaglandin D2 receptor)

Gene list: CPC019 PC3 6H-BRD-K65983740-10.0
